Organism: Homo sapiens
Source: Enrichr library RNAseq Automatic GEO Signatures Human
Set type: genes differentially expressed between conditions of a GEO RNA-seq study

Up-regulated or higher (250):
C21orf58, PCDH9, NCAPH, CDCA2, PCNA, AURKB, TACC3, SCFD2, INSL4, EGLN3, MCM4, SOX2, FLRT3, BRI3BP, DDX23, ARPC5L, PDGFRL, CD24, CXCL3, FANCG, TRPS1, PLA2G4A, HAUS7, DUT, TEDC1,
SNRNP70, SOX21, ATAD2, SGK2, CHLSN, KIF4A, TUBG1, GINS1, MAD2L1, POP1, HNRNPAB, GAMT, SLC2A3, CEBPD, PDK4, MALL, RAD51AP1, KIF18A, CYB5B, SNRNP25, FUS, SFPQ, SIVA1, HELLS, PRRG4,
DCTPP1, MELK, CXCL1, TNS3, FANCA, UBE2C, CLDN2, BIRC5, CXCL8, PLK1, INCENP, RPS26, RNF43, ARHGAP11A, NREP, RFC5, HIRIP3, RRM1, LIG1, TK1, GALNT4, PRICKLE2, XTBD1, ZNF367, CCL2,
COL21A1, HJURP, PPP5C, RFC2, PIMREG, DIO2, GPX2, FEN1, ITFG2, SPC25, PEG10, CENPL, DSN1, CHAF1A, DTL, MAP1A, SKA1, CELSR2, BLM, RACGAP1, XPO1, ZWILCH, DTYMK, DHFR, ATP5MF,
H2AX, UBE2S, MAP2K6, STRA13, ERCC6L, UNG, THY1, GTSE1, NCOA5, DKK1, CDC45, CIT, GRAMD1B, MYBL2, ARHGEF39, TCF4, TBCD, POLE, HILPDA, CCNA2, CDCA8, LMNB2, HNRNPA2B1, EMP2, BUB1,
PPME1, RTKN2, TICRR, MCM6, NEIL3, MCM7, VRK1, TM4SF20, PCLAF, EDN1, H1-3, NCAPD2, DIAPH3, CDCA5, SHCBP1, OAS3, NABP2, POLE2, POLR2E, CDCA3, ALDH3A1, SMAD9, FASN, CDKN2C, RANBP1,
STMN1, FBXO5, CDC25B, E2F1, PADI2, ANGPT1, PTGS2, TUBA1B, HADH, RCC2, ADCY1, UBE2T, DOK4, CCNB1, FGFR1, PBX1, RHPN2, SACK1D, AKR1C2, PTTG1, SPAG5, TIMM8B, SLC25A10, SKA3, HLA-DMB,
GINS4, CCND3, PBK, HSPA2, ZWINT, MCM2, POLR3K, KRT8, CKAP2L, PDE4D, ADGRL1, RRM2, KIF22, CKB, CYP24A1, CSTF3, DDX39A, TRIP13, CABIN1, HDGF, CDC20, CENPW, ASF1B, DNM1, POLR2L,
ADM, NR2F1, PRSS23, DIAPH1, TM4SF4, MEIS2, AOPEP, RAD51, ATP5MC3, ASRGL1, FGB, MCM3, GINS2, SCN3A, FADS2, TYMS, TUBB4B, SAPCD2, FAM111B, CDC25A, SLFN13, AKR1B10, BAAT, WDR76, KIF20A,
POLA2, NUP85, BARD1, RBM14, CPLX2, POLD1, MCM10, LMNB1, EXO1, ERRFI1, NME4, TCF19, PDLIM5, AURKA, EPHB6, SLC12A2, IGFBP4, TEDC2, CDT1, DNMT1, MCM5, MED31, NT5DC2, FGFR4, CDK1

Down-regulated or lower (250):
SLC35B1, MOCOS, ATP6V1C2, UGCG, CREBRF, ODR4, SELENOK, NAV2, CDS1, SLFN5, ARSD, ADGRG1, ADPRM, GOT1, LIFR, CMTR2, FICD, CLGN, SCG5, MSMO1, SLC6A15, ATP6V1C1, DDIT3, CTBS, ATXN1,
AGR2, SRGN, HSDL1, SH3KBP1, TRIM5, IBTK, NDRG1, CCNB1IP1, TAF1D, TLCD2, SDAD1P1, MAP1LC3B, CDH15, MAGT1, CDK2AP2, SNTB1, SYT1, METRNL, SH3BP5, ABLIM3, SEL1L, CD55, RAB39B, CRELD2, SLC25A36,
DNAAF9, DNAJB9, STOX2, PLXNA3, ADGRF4, CLCN4, FYN, GPCPD1, COL5A1, SCN9A, SEPHS2, MIA2, RTCA, PRKAG2, RP11-134G8.6, WIPI1, WARS1, SMOX, TMIE, ZNF75D, MAP1B, IL20RB, IGFBP1, NBR2, DERL2,
ASB2, LCN2, PAQR8, CLCN5, CEBPG, SSR3, RASA1, SLC16A5, ARSG, RPS6KA2, LGSN, GARS1, ERAP1, PODXL, PLPP5, OGT, DNAJC10, IL32, ABCC3, FAM24B, REXO1L1P, ZFAND1, ITGA2, UBE2H, SNHG32,
POGLUT1, APH1B, HERPUD1, NMD3, YPEL5, ABCA5, RP5-1187M17.10, SERPINE1, PPP2R3A, OXTR, IL6ST, EDA2R, STT3A, UBLCP1, CPM, BNIP3L, TCEA1, DNAJC3, MXI1, HTR1F, INPP4B, TMEM50B, MIB1, HSP90B1, CCBE1,
EGFR, MOSPD2, RSU1, ZFAND2A, CCDC107, TPT1, AKNA, SPIRE1, IGF2R, FGF2, NIBAN1, FLNB, ATP2B1, ZNF33B, NUCB2, UGGT2, FA2H, LMAN1, ITGA3, TAGLN, KLF2, UFL1, PRDM16, ERO1B, SYNGR3,
LOXL2, RBKS, SNORC, SGTB, CLMP, CLCN3, PRSS16, SSR1, ARFGEF3, MANF, PAQR5, BEX2, SYVN1, HSPA5, LAMC2, BEX4, ANXA6, HSPA13, PDIA6, SNX24, GOLGA8N, SYTL2, CTSO, SERP1, PDIA4,
BCAT1, GALK2, GRB10, SLC20A1, LRRC75A, CHST11, LGALS3, CTSL, N4BP2, BTC, HYOU1, PCK2, SLC39A14, CIMAP1B, P4HA2, SPOCK1, ASNS, SLC26A2, GMPPA, GOLGA8B, AXL, RBFOX3, DUSP5, CLIP4, ATF6,
TNFRSF10D, HSPA6, RICTOR, TMEM41B, TTC17, SARS1, GHITM, TPP1, OCLN, SEC63, PJA2, CCPG1, CAPN5, ANGPTL4, ZNF268, WDR45, ROR1, RSL24D1, NUPR1, CRELD1, CDCP1, GOLGA6L9, SDF2L1, IDH1, ABCA1,
TAX1BP1, STC2, PCNX2, UGP2, ERP44, MAN2A1, CDH4, DNAJB11, THG1L, HK2, PABPC1L, DAAM1, FAM86EP, PCSK5, GFPT1, SGK3, APBB2, TRIB3, SAT1, SLC16A4, TFPI, SLC6A6, EIF1, AC093642.5, MCAM

Set: Phosphoenolpyruvate Carboxykinase Pck2 Glucose-Independent GSE66556 1
Study: GSE66556
